Set: Markers Of Substantia Nigra, Pars Reticulata In Mesencephalon PMID22996553
Species: Homo sapiens
Database: Enrichr library HDSigDB Human 2021
Study: PMID:22996553
Set type: gene signatures collected for Huntington's disease research
Resource: https://www.hdinhd.org/

Genes (85):
TYROBP, HK2, PIP5KL1, CHP2, PTAFR, FCGR1BP, P2RY12, AIF1, FAM25G, DOCK8, IFI30, RRAD, AOAH, HELB, GUCA2B, HCST, CCL2, SBSPON, OLR1, LAT2, CFD, APOC1, FYB1, MPEG1, CD74,
CYTL1, CD84, CCR1, FAM25C, FCGR3B, CD68, ALOX5AP, CSF1R, ITGAX, FAM25A, PTPRC, APOC2, FAP, AZGP1, CH25H, LY86, ESM1, HLA-DRA, PYCARD, EVI2B, RGS10, FCGR1A, SAMSN1, LST1, PLBD1,
LCP2, FCGR2A, P2RY13, ALOX5, CD52, CD53, ITGB2, HLA-DMB, ADAMTS19, HOXD9, MYO1F, PPP1R1A, CYBB, WDFY4, SCIN, MILR1, CD69, C1QA, GPR183, MS4A7, FGL2, LYN, CD86, ARHGDIB, HAVCR2,
SERPINA3, TFEC, FCGR3A, ARHGAP15, MOGAT2, C3, DUS1L, C1QB, CLEC9A, APBB1IP
